Apalutamide_NCI-H2122
Homo sapiens, Harmonizome dataset Tahoe Therapeutics Tahoe 100M Perturbation Atlas

Apalutamide perturbation in NCI-H2122 cell line (Tahoe Therapeutics)

Set type: drug perturbation
Association: gene-drug perturbation associations by differential expression of gene following drug perturbation
Measurement: gene expression by RNA-seq

Increased expression (100):
- IGF2 (insulin like growth factor 2)
- NALF1 (NALCN channel auxiliary factor 1)
- PDE10A (phosphodiesterase 10A)
- SERPINE1 (serpin family E member 1)
- KTN1 (kinectin 1)
- ATRX (ATRX chromatin remodeler)
- EGFR (epidermal growth factor receptor)
- FAT1 (FAT atypical cadherin 1)
- LPP (LIM domain containing preferred translocation partner in lipoma)
- UACA (uveal autoantigen with coiled-coil domains and ankyrin repeats)
- EFNA5 (ephrin A5)
- PSD3 (pleckstrin and Sec7 domain containing 3)
- NDRG1 (N-myc downstream regulated 1)
- FLNB (filamin B)
- PNISR (PNN interacting serine and arginine rich protein)
- EHBP1 (EH domain binding protein 1)
- AKT3 (AKT serine/threonine kinase 3)
- MEF2A (myocyte enhancer factor 2A)
- PHF21A (PHD finger protein 21A)
- MACF1 (microtubule actin crosslinking factor 1)
- PTPRJ (protein tyrosine phosphatase receptor type J)
- NAV2 (neuron navigator 2)
- TOP2A (DNA topoisomerase II alpha)
- DCBLD2 (discoidin, CUB and LCCL domain containing 2)
- TBL1XR1 (TBL1X/Y related 1)
- OGA (O-GlcNAcase)
- DOCK5 (dedicator of cytokinesis 5)
- WWTR1 (WW domain containing transcription regulator 1)
- IGFBP3 (insulin like growth factor binding protein 3)
- DLG1 (discs large MAGUK scaffold protein 1)
- PRELID2 (PRELI domain containing 2)
- TNIP1 (TNFAIP3 interacting protein 1)
- XPO1 (exportin 1)
- BRD4 (bromodomain containing 4)
- SLC2A3 (solute carrier family 2 member 3)
- SPARC (secreted protein acidic and cysteine rich)
- MAP3K2 (mitogen-activated protein kinase kinase kinase 2)
- FNDC3B (fibronectin type III domain containing 3B)
- VCL (vinculin)
- MYCBP2 (MYC binding protein 2)
- KCNMA1 (potassium calcium-activated channel subfamily M alpha 1)
- ATXN1 (ataxin 1)
- KMT2C (lysine methyltransferase 2C)
- LAMB3 (laminin subunit beta 3)
- CD44 (CD44 molecule (IN blood group))
- TJP1 (tight junction protein 1)
- CFDP1 (chromatin remodeling protein CFDP1)
- TXNRD1 (thioredoxin reductase 1)
- ZNF292 (zinc finger protein 292)
- MAPK8 (mitogen-activated protein kinase 8)
- ENO1 (enolase 1)
- AHNAK (AHNAK nucleoprotein)
- SMYD3 (SET and MYND domain containing 3)
- TBC1D8 (TBC1 domain family member 8)
- SLC7A2 (solute carrier family 7 member 2)
- EML4 (EMAP like 4)
- CD55 (CD55 molecule (Cromer blood group))
- TTC3 (tetratricopeptide repeat domain 3)
- TCF7L2 (transcription factor 7 like 2)
- ITSN2 (intersectin 2)
- RPL32 (ribosomal protein L32)
- CLTC (clathrin heavy chain)
- PAN3 (poly(A) specific ribonuclease subunit PAN3)
- GARS1 (glycyl-tRNA synthetase 1)
- GBE1 (1,4-alpha-glucan branching enzyme 1)
- LRRFIP2 (LRR binding FLII interacting protein 2)
- SLC12A2 (solute carrier family 12 member 2)
- PCCA (propionyl-CoA carboxylase subunit alpha)
- ANLN (anillin, actin binding protein)
- SP100 (SP100 nuclear body protein)
- PLCB1 (phospholipase C beta 1)
- EIF1 (eukaryotic translation initiation factor 1)
- RBPJ (recombination signal binding protein for immunoglobulin kappa J region)
- BBX (BBX high mobility group box domain containing)
- KANSL1 (KAT8 regulatory NSL complex subunit 1)
- FAM13A (family with sequence similarity 13 member A)
- ELF2 (E74 like ETS transcription factor 2)
- FER (FER tyrosine kinase)
- YAP1 (Yes1 associated transcriptional regulator)
- PTPN14 (protein tyrosine phosphatase non-receptor type 14)
- PTBP2 (polypyrimidine tract binding protein 2)
- FHIP1A (FHF complex subunit HOOK interacting protein 1A)
- SREK1 (splicing regulatory glutamic acid and lysine rich protein 1)
- RACK1 (receptor for activated C kinase 1)
- ARF4 (ARF GTPase 4)
- GRB10 (growth factor receptor bound protein 10)
- MED13L (mediator complex subunit 13L)
- SOS1 (SOS Ras/Rac guanine nucleotide exchange factor 1)
- ATP11A (ATPase phospholipid transporting 11A)
- NFE2L2 (NFE2 like bZIP transcription factor 2)
- MYOF (myoferlin)
- HIF1A (hypoxia inducible factor 1 subunit alpha)
- GOLGA4 (golgin A4)
- PGK1 (phosphoglycerate kinase 1)
- FBXW7 (F-box and WD repeat domain containing 7)
- P4HA1 (prolyl 4-hydroxylase subunit alpha 1)
- ANKRD11 (ankyrin repeat domain 11)
- DENND4C (DENN domain containing 4C)
- AGAP1 (ArfGAP with GTPase domain, ankyrin repeat and PH domain 1)
- NFKB1 (nuclear factor kappa B subunit 1)

Decreased expression (100):
- STAU1 (staufen double-stranded RNA binding protein 1)
- DSCAM (DS cell adhesion molecule)
- CSNK1A1 (casein kinase 1 alpha 1)
- GAPDH (glyceraldehyde-3-phosphate dehydrogenase)
- RPL35A (ribosomal protein L35a)
- ARF1 (ARF GTPase 1)
- CYRIB (CYFIP related Rac1 interactor B)
- ANKHD1 (ankyrin repeat and KH domain containing 1)
- HNRNPC (heterogeneous nuclear ribonucleoprotein C)
- RNF19A (ring finger protein 19A, RBR E3 ubiquitin protein ligase)
- FTL (ferritin light chain)
- PPP6R3 (protein phosphatase 6 regulatory subunit 3)
- ARIH1 (ariadne RBR E3 ubiquitin protein ligase 1)
- LMO7 (LIM domain 7)
- DDIT4 (DNA damage inducible transcript 4)
- RPLP1 (ribosomal protein lateral stalk subunit P1)
- ZSWIM6 (zinc finger SWIM-type containing 6)
- NEDD4L (NEDD4 like E3 ubiquitin protein ligase)
- TMSB10 (thymosin beta 10)
- TAOK3 (TAO kinase 3)
- EPS8 (EGFR pathway substrate 8, signaling adaptor)
- VMP1 (vacuole membrane protein 1)
- INTS6 (integrator complex subunit 6)
- FNIP1 (folliculin interacting protein 1)
- ERN1 (endoplasmic reticulum to nucleus signaling 1)
- ERO1A (endoplasmic reticulum oxidoreductase 1 alpha)
- DENND1A (DENN domain containing 1A)
- KDM2A (lysine demethylase 2A)
- EIF3E (eukaryotic translation initiation factor 3 subunit E)
- HIVEP3 (HIVEP zinc finger 3)
- PTK2 (protein tyrosine kinase 2)
- MYO1E (myosin IE)
- MGAT5 (alpha-1,6-mannosylglycoprotein 6-beta-N-acetylglucosaminyltransferase)
- MCL1 (MCL1 apoptosis regulator, BCL2 family member)
- POTEF (POTE ankyrin domain family member F)
- AFF1 (ALF transcription elongation factor 1)
- ANXA2 (annexin A2)
- LOC112694756 (uncharaterized LOC112694756)
- ROBO2 (roundabout guidance receptor 2)
- YWHAB (tyrosine 3-monooxygenase/tryptophan 5-monooxygenase activation protein beta)
- MCTP1 (multiple C2 and transmembrane domain containing 1)
- ABTB2 (ankyrin repeat and BTB domain containing 2)
- SEPTIN7 (septin 7)
- MYO6 (myosin VI)
- RPL8 (ribosomal protein L8)
- SND1 (staphylococcal nuclease and tudor domain containing 1)
- NAMPT (nicotinamide phosphoribosyltransferase)
- GPC6 (glypican 6)
- PNRC1 (proline rich nuclear receptor coactivator 1)
- KLF6 (KLF transcription factor 6)
- ZNF207 (zinc finger protein 207)
- PRKCA (protein kinase C alpha)
- COPA (coat protein complex I subunit alpha)
- MBNL1 (muscleblind like splicing regulator 1)
- MT2A (metallothionein 2A)
- ACSL3 (acyl-CoA synthetase long chain family member 3)
- ZFAND3 (zinc finger AN1-type containing 3)
- MBNL2 (muscleblind like splicing regulator 2)
- SVIL (supervillin)
- PTPN12 (protein tyrosine phosphatase non-receptor type 12)
- CXCL8 (C-X-C motif chemokine ligand 8)
- ELL2 (elongation factor for RNA polymerase II 2)
- ABL2 (ABL proto-oncogene 2, non-receptor tyrosine kinase)
- AKAP12 (A-kinase anchoring protein 12)
- S100A10 (S100 calcium binding protein A10)
- SRPK2 (SRSF protein kinase 2)
- DNAJC3 (DnaJ heat shock protein family (Hsp40) member C3)
- DGKD (diacylglycerol kinase delta)
- SEC31A (SEC31 homolog A, COPII component)
- ANKRD17 (ankyrin repeat domain 17)
- NFAT5 (nuclear factor of activated T cells 5)
- ILRUN (inflammation and lipid regulator with UBA-like and NBR1-like domains)
- CUL4A (cullin 4A)
- CERS6 (ceramide synthase 6)
- GOLGB1 (golgin B1)
- HSPA5 (heat shock protein family A (Hsp70) member 5)
- SETD5 (SET domain containing 5)
- TIAL1 (TIA1 cytotoxic granule associated RNA binding protein like 1)
- NCOA3 (nuclear receptor coactivator 3)
- RORA (RAR related orphan receptor A)
- HIVEP2 (HIVEP zinc finger 2)
- MSI2 (musashi RNA binding protein 2)
- XPR1 (xenotropic and polytropic retrovirus receptor 1)
- USP53 (ubiquitin specific peptidase 53)
- MATR3 (matrin 3)
- SF3B2 (splicing factor 3b subunit 2)
- NCOR1 (nuclear receptor corepressor 1)
- PIK3CA (phosphatidylinositol-4,5-bisphosphate 3-kinase catalytic subunit alpha)
- SPATS2 (spermatogenesis associated serine rich 2)
- YWHAE (tyrosine 3-monooxygenase/tryptophan 5-monooxygenase activation protein epsilon)
- SMAD2 (SMAD family member 2)
- HELZ (helicase with zinc finger)
- TNFRSF10B (TNF receptor superfamily member 10b)
- LRBA (LPS responsive beige-like anchor protein)
- DST (dystonin)
- CBFA2T2 (CBFA2/RUNX1 partner transcriptional co-repressor 2)
- RPS4X (ribosomal protein S4 X-linked)
- KMT2E (lysine methyltransferase 2E (inactive))
- BIRC6 (baculoviral IAP repeat containing 6)
- RLF (RLF zinc finger)
